LJP005 MCF10A 24H-geldanamycin-0.12
Homo sapiens, Enrichr library LINCS L1000 Chem Pert

Set type: genes differentially expressed after treatment with a drug or compound
Resource: https://clue.io/

Up-regulated or higher (202):
P4HTM, OLFML2A, ADIRF, TFPI, TMEM59, GATA3, LTBP3, CAP2, SELENBP1, RARRES1, KRT19, ARHGEF3, KRT8, HOXA5, HPGD, GBP2, FXR1, WDR45, MXRA5, IDS, KIF2C, SMAD3, GABARAP, ADCY9, S100P,
AQP1, LAMB2, FCGBP, KRT18, ACKR3, CGA, XIST, C1orf54, GLUL, SPATA20, RGS5, PIK3IP1, OBSL1, QPRT, WDTC1, PAN2, PAK6, SAT1, DDR1, ERBB4, GRN, GABARAPL1, CXCL14, BTG1, PROS1,
CCNG2, ZNF91, LTBP1, ATP6AP1, SULT1A2, PNRC1, UBR5, RCN1, VAV3, TENT5A, KCNJ2, FBLN2, SLC67A1, SEMA3C, PLXNB2, ERBB2, CLU, BSG, ATP5MC2, COL1A2, YPEL5, DDB2, TLE2, HEY1, PDCD4,
OS9, IL2RB, SERINC3, OSBPL9, PBXIP1, C1orf115, CYFIP2, SULF1, DAG1, IGFBP3, MATN2, GOLGB1, RPS27L, AGR2, FOXO4, PDLIM1, CBLB, PLPP3, TPBG, EPHX1, CALCOCO1, UBE2H, AKAP9, PTN, COL21A1,
TRIM22, GSTM3, CRYAB, H2BC12, CA12, CST1, LOC399491, EIF4B, RPL31, CPA3, SEMA3B, ZC3H11A, ATP8B1, HSPB8, COL2A1, TSC22D3, DHRS3, LETMD1, NPIPB3, DKK3, CCPG1, PIK3R3, SYNM, DNAJB2, SULT1A1,
DDR2, IFI27, H2AC6, EFEMP2, SLC16A4, IRF9, SQSTM1, CCNG1, EFNA1, TSKU, ACSF2, BNIP3L, GPX3, RETREG1, SYNE2, GUSBP3, SELENOP, SCUBE2, RUNX1T1, TMT1A, CST3, UCP2, ISYNA1, HLA-DQA1, IGFBP5,
ORAI3, S100A4, LRRC1, IDO1, COL3A1, RASGRP1, UQCRB, DSP, MAGED2, ATP9A, CEBPA, SMA4, IFITM1, C1QB, ACTMAP, LOC100272216, HLA-E, CDIPT, APOD, IGF1R, ST6GALNAC2, DLG5, CFD, AKR1C2, FBLN1,
GDPD5, ZSCAN18, LXN, GSN, NUPR1, STC1, NR3C1, H1-2, TTC39A, A2M, GSE1, MYO5C, GPNMB, PBX1, LITAF, B3GNT1, DNASE2, SLC2A10, UBA7, HBP1, ABHD4, CDKN1A, HOOK2, KDM5B, KLHL24,
MGP, PRSS23

Down-regulated or lower (147):
- MCM5 (minichromosome maintenance complex component 5)
- VRK1 (VRK serine/threonine kinase 1)
- NAV3 (neuron navigator 3)
- EBP (EBP cholestenol delta-isomerase)
- CLTA (clathrin light chain A)
- UAP1 (UDP-N-acetylglucosamine pyrophosphorylase 1)
- PPIF (peptidylprolyl isomerase F)
- FOSL1 (FOS like 1, AP-1 transcription factor subunit)
- FGFBP1 (fibroblast growth factor binding protein 1)
- EMP1 (epithelial membrane protein 1)
- ABCE1 (ATP binding cassette subfamily E member 1)
- EZH2 (enhancer of zeste 2 polycomb repressive complex 2 subunit)
- NOP56 (NOP56 ribonucleoprotein)
- TRIP13 (thyroid hormone receptor interactor 13)
- IMP3 (IMP U3 small nucleolar ribonucleoprotein 3)
- POLR1G (RNA polymerase I subunit G)
- STOML2 (stomatin like 2)
- POP5 (POP5 ribonuclease P/MRP subunit)
- ZFP36L1 (ZFP36 like 1 zinc finger CCCH-type)
- PUS7 (pseudouridine synthase 7)
- RUVBL1 (RuvB like AAA ATPase 1)
- CDC6 (cell division cycle 6)
- ID1 (inhibitor of DNA binding 1)
- KRT6B (keratin 6B)
- UPP1 (uridine phosphorylase 1)
- MAK16 (MAK16 homolog)
- ODC1 (ornithine decarboxylase 1)
- ZWINT (ZW10 interacting kinetochore protein)
- HMGA2 (high mobility group AT-hook 2)
- SRM (spermidine synthase)
- NXT1 (nuclear transport factor 2 like export factor 1)
- DKC1 (dyskerin pseudouridine synthase 1)
- DUSP6 (dual specificity phosphatase 6)
- WDR43 (WD repeat domain 43)
- PCNA (proliferating cell nuclear antigen)
- TMEM158 (transmembrane protein 158)
- RRS1 (regulator of ribosome synthesis 1)
- RFC3 (replication factor C subunit 3)
- INHBA (inhibin subunit beta A)
- IER3 (immediate early response 3)
- PDSS1 (decaprenyl diphosphate synthase subunit 1)
- NOC3L (NOC3 like DNA replication regulator)
- EIF4EBP1 (eukaryotic translation initiation factor 4E binding protein 1)
- GRPEL1 (GrpE like 1, mitochondrial)
- S100A2 (S100 calcium binding protein A2)
- FABP5 (fatty acid binding protein 5)
- GLRX2 (glutaredoxin 2)
- ANPEP (alanyl aminopeptidase, membrane)
- ABCF2 (ATP binding cassette subfamily F member 2)
- SEH1L (SEH1 like nucleoporin)
- FTSJ1 (FtsJ RNA 2'-O-methyltransferase 1)
- PHLDA1 (pleckstrin homology like domain family A member 1)
- SLC25A32 (solute carrier family 25 member 32)
- PFAS (phosphoribosylformylglycinamidine synthase)
- PPAT (phosphoribosyl pyrophosphate amidotransferase)
- PRPS1 (phosphoribosyl pyrophosphate synthetase 1)
- IPO5 (importin 5)
- MCM6 (minichromosome maintenance complex component 6)
- MCM4 (minichromosome maintenance complex component 4)
- PHLDA2 (pleckstrin homology like domain family A member 2)
- PHB1 (prohibitin 1)
- SERPINB2 (serpin family B member 2)
- KLK10 (kallikrein related peptidase 10)
- ALDH1A3 (aldehyde dehydrogenase 1 family member A3)
- EMG1 (EMG1 N1-specific pseudouridine methyltransferase)
- DDX21 (DExD-box helicase 21)
- NPM3 (nucleophosmin/nucleoplasmin 3)
- LTF (lactotransferrin)
- NOP16 (NOP16 nucleolar protein)
- CALD1 (caldesmon 1)
- MYC (MYC proto-oncogene, bHLH transcription factor)
- CD24 (CD24 molecule)
- CENPU (centromere protein U)
- CYP1B1 (cytochrome P450 family 1 subfamily B member 1)
- TM4SF1 (transmembrane 4 L six family member 1)
- LSM6 (LSM6 homolog, U6 small nuclear RNA and mRNA degradation associated)
- JPT1 (Jupiter microtubule associated homolog 1)
- POLE3 (DNA polymerase epsilon 3, accessory subunit)
- PSPH (phosphoserine phosphatase)
- BOP1 (BOP1 ribosomal biogenesis factor)
- CCN1 (cellular communication network factor 1)
- UCHL5 (ubiquitin C-terminal hydrolase L5)
- NAMPT (nicotinamide phosphoribosyltransferase)
- CDK4 (cyclin dependent kinase 4)
- CDC25A (cell division cycle 25A)
- MRTO4 (MRT4 homolog, ribosome maturation factor)
- MCM10 (minichromosome maintenance 10 replication initiation factor)
- PRSS2 (serine protease 2)
- EXOSC2 (exosome component 2)
- SACS (sacsin molecular chaperone)
- MCM3 (minichromosome maintenance complex component 3)
- EXOSC8 (exosome component 8)
- GINS2 (GINS complex subunit 2)
- NOLC1 (nucleolar and coiled-body phosphoprotein 1)
- TIPIN (TIMELESS interacting protein)
- FAM216A (family with sequence similarity 216 member A)
- RANBP1 (RAN binding protein 1)
- TUBA4A (tubulin alpha 4a)
- SNAI2 (snail family transcriptional repressor 2)
- ADRB2 (adrenoceptor beta 2)
- MYBL2 (MYB proto-oncogene like 2)
- CRCT1 (cysteine rich C-terminal 1)
- CCNA2 (cyclin A2)
- GAL (galanin and GMAP prepropeptide)
- LBR (lamin B receptor)
- SDC1 (syndecan 1)
- SLPI (secretory leukocyte peptidase inhibitor)
- SERPINE1 (serpin family E member 1)
- PNP (purine nucleoside phosphorylase)
- PAICS (phosphoribosylaminoimidazole carboxylase and phosphoribosylaminoimidazolesuccinocarboxamide synthase)
- CCND1 (cyclin D1)
- DNAJC9 (DnaJ heat shock protein family (Hsp40) member C9)
- CDCA4 (cell division cycle associated 4)
- RFC2 (replication factor C subunit 2)
- F3 (coagulation factor III, tissue factor)
- NDUFB6 (NADH:ubiquinone oxidoreductase subunit B6)
- MAPKAPK3 (MAPK activated protein kinase 3)
- MAD2L1 (mitotic arrest deficient 2 like 1)
- POLR3G (RNA polymerase III subunit G)
- PRSS3 (serine protease 3)
- PRKCA (protein kinase C alpha)
- PCSK1 (proprotein convertase subtilisin/kexin type 1)
- TRIM14 (tripartite motif containing 14)
- FEN1 (flap structure-specific endonuclease 1)
- DTL (denticleless E3 ubiquitin protein ligase adapter)
- GART (phosphoribosylglycinamide formyltransferase, phosphoribosylglycinamide synthetase, phosphoribosylaminoimidazole synthetase)
- GINS1 (GINS complex subunit 1)
- NOP2 (NOP2 nucleolar protein)
- EREG (epiregulin)
- ELP1 (elongator acetyltransferase complex subunit 1)
- DBF4 (DBF4-CDC7 kinase regulatory subunit)
- PUM3 (pumilio RNA binding family member 3)
- RXYLT1 (ribitol xylosyltransferase 1)
- SERPINE2 (serpin family E member 2)
- SIGMAR1 (sigma receptor chaperone 1)
- SNRPB (small nuclear ribonucleoprotein polypeptides B and B1)
- MELK (maternal embryonic leucine zipper kinase)
- SRSF7 (serine and arginine rich splicing factor 7)
- STEAP1 (STEAP family member 1)
- PSMG1 (proteasome assembly chaperone 1)
- MALL (mal, T cell differentiation protein like)
- PAK1IP1 (PAK1 interacting protein 1)
- LRRC59 (leucine rich repeat containing 59)
- NME1 (NME/NM23 nucleoside diphosphate kinase 1)
- POLE2 (DNA polymerase epsilon 2, accessory subunit)
- RRM2 (ribonucleotide reductase regulatory subunit M2)
- ANXA3 (annexin A3)
